# LPAR6 knockdown 96h A375

Organism: Homo sapiens
Source: Enrichr library L1000 Kinase and GPCR Perturbations
Set type: genes differentially expressed after knockdown, knockout, mutation or overexpression of the named gene
Resource: https://clue.io/

Up-regulated or higher (300):
A4GNT, AAR2, ABCC9, ABO, ACKR5, ACTL7B, ADAM8, AIPL1, AKAP11, AKAP4, ALK, ALPI, ANKFY1, ANKMY1, ANKZF1, AP1B1, AQR, ARHGAP45, ARHGEF12, ARL6IP4, ATP11A, ATP5PO, ATP7B, ATP9B, AZI2,
B3GNT3, B4GALT1, B4GALT4, BAG1, BAG6, BRINP2, BUD31, BZW1, C1GALT1, C8orf44, CACNA2D1, CANT1, CBL, CD101, CD300C, CD82, CDH2, CDK10, CDK12, CELF1, CGREF1, CHAT, CHMP1B, CIAO3, CIITA,
CLCN4, CLDN18, CMKLR1, CNGB1, CORO7, COX8A, CPNE1, CR1, CTIF, CTSL, CUL3, CUL4B, CXXC4, CYP20A1, CYTH2, DAXX, DBNDD1, DCLK2, DCTN4, DCUN1D2, DDX27, DHX38, DIP2A, DIXDC1, DMAC2L,
DNAAF8, DOCK3, DRC3, DSPP, DTWD1, EBLN2, EIF2AK1, EIF2S3, EIF3G, EIF3M, ENOSF1, ENOX2, EPB41L4A, ERCC1, ERG, EVL, EXOC7, EXPH5, FAM106A, FAM163A, FBXW10B, FICD, FOXH1, FUBP1, GABRA4,
GCC1, GCN1, GLP1R, GON4L, GPR85, GRM6, GRPEL1, GSTM4, GTF2F2, GUCY1A1, H2BC9, HACL2, HCCS, HCG4B, HMOX2, HNF1A, HOXC10, HTRA2, HYDIN, IFNA4, IL1B, IL21, IL23A, INTS14, INTS3,
ITFG2, KIAA1654, KIF1C, KIFC1, KIT, KLF17P1, KRI1, LCAT, LDLRAD4, LGALS8, LIG4, LINC00328, LMNA, LOC100130741, LOC100507630, LPO, LRRN2, LSM7, MAB21L2, MADD, MAFG, MAGEB1, MAML3, MARCHF1, MARK4,
MASP2, MAST1, MBL1P, MED4, MET, METTL2B, MGC2889, MID2, MISP, MKNK2, MMP15, MMP24, MOK, MRAS, MRM3, MTARC2, MTMR6, MTNR1B, MYCN, MYH15, MYRIP, MYT1, NAA40, NACAD, NAP1L4,
NKX3-1, NPR3, NR1I2, OAS2, OBI1, OR10H1, OSM, P2RX1, PCYT1B, PDCD11, PDX1, PDXK, PES1, PFKL, PHF7, PHF8, PIN4, PIP5K1A, PKNOX1, PLAAT2, POLR1G, POLR2A, PPP1R7, PPP6R3, PRM2,
PRMT8, PROC, PROCR, PSMA7, PSMB7, PTAFR, PTGS2, PTPN14, PTPRR, PVR, PYGL, QTMAN, RAB11FIP3, RAB23, RAB33B, RAB38, RALB, RAPGEF1, RASAL2, RBKS, RBM17, RGR, RGS12, RNF10, RPA4,
RPL35A, RREB1, RRP12, RRP7A, RRP8, RSL24D1, RXRG, SAP30BP, SATB2, SCARB2, SCG3, SCNN1G, SEC61B, SEPTIN6, SERPINA3, SFI1, SGSH, SH2D3C, SIX6, SLC16A8, SLC18A3, SLC24A1, SLC2A2, SLC2A8, SLC66A3,
SLIRP, SLIT3, SLTM, SMARCAL1, SNRK, SPAG8, SPATA2L, SPIN2A, SPOUT1, SPTLC2, SQOR, SRSF10, SUPT20H, SUZ12P1, TAAR2, TACR2, TAF1C, TAF7, TAS2R1, TBR1, TCP11, TEP1, TERF2, THRA, TIMP3,
TK2, TKFC, TMBIM1, TMEM208, TMEM238L, TRAPPC10, TRAPPC12, TRIM15, TRMT9B, TTLL4, UBE2H, UPF1, VAV2, VEZT, VPS53, WARS2, WSCD2, WWP2, YEATS2, ZFYVE9, ZNF124, ZNF133, ZNF224, ZNF652, ZNF79

Down-regulated or lower (300):
ABCB1 ABCE1 ABHD10 ADAMTS2 ADCY9 ADPRH AGFG1 AKIRIN2-AS1 AKR1C3 ALDH3A2 ANKRD40 ANTXR1 ANXA7 APLP1 APOL6 ARK2N ASCC1 ASCC2 BBS4 BCKDHB BEAN1 BFSP1 BPY2 BRIX1 BTBD18
BTNL8 C5AR2 CACNA1A CACNA1E CACYBP CAMK4 CATSPERG CCN2 CCSER2 CCZ1 CD160 CD38 CD3E CDC16 CDC27 CDSN CEBPA CEP55 CHEK1 CHRNB1 CIAPIN1 CLEC3B CNR2 CNTLN COX16
CSRP1 CYP2U1 DDX46 DDX60 DELEC1 DLGAP1 DLGAP2 DNAJB12 DNAJC16 DNASE1L1 DOC2A DR1 DSG1 E2F4 ECD EEF1G ELF2 ELOC EMID1 ENDOU ERC2-IT1 ESM1 ETV6 FBXO42 FGF1
FGFR3 FKBP3 FLOT1 FLT3LG FMO4 FOLH1B FPGT GALNT10 GAS8-AS1 GCNT2 GDI2 GFRA4 GLT8D1 GNAT2 GPR132 GPR32 GPR52 H2BC13 H3C3 HES2 HILPDA HIRIP3 HMGB3 HS2ST1 HS3ST3B1
HTR1A HTR3B HTR7P1 ID2B IGH IL4 INPP4A IPO7 IRX4 ITIH4 ITPKC JADE2 JAG2 KCNB2 KCNC1 KCNN1 KIR3DX1 KRT23 KRTAP5-9 LAPTM5 LARGE1 LAT2 LILRA5 LIMD1 LIMK2
LINC00474 LINC01963 LLGL1 LLPH LMAN1 LOC100131298 LOC51145 M6PR MAP1LC3C MAP2K3 MAPK1IP1L MBD4 MBIP MCM2 MCTP2 MGAT5 MIP MKLN1 MMP27 MPRIP MRPL48 MRPL49 MRTFB MTERF3 MTHFD1
MTMR8 MUSK N4BP1 NDC1 NEK4 NEUROG3 NFE2L1 NKX6-1 NMRK2 NMT2 NNMT NOP16 NOTCH2NLA NPAP1 NR2F2 NSL1 NTNG1 NUCB2 OR1D2 OR1G1 OR2J3 ORC5 OTOF OXA1L PACC1
PAIP2B PAK1 PAPOLA PATZ1 PBOV1 PCDHGB5 PDGFB PIGC PLSCR4 POU3F1 POU4F3 PPP1CC PPP1R12A PPP1R12B PRAMEF11 PRDM1 PRDM2 PREX2 PRKY PRMT5 PRPS1L1 PSMG2 PTGIS PTPRJ PUF60
PUS7 PYGB RAB2A RABL3 RAP2B REEP4 RGS11 RNF122 RNF2 RNPEP RPA2 RPL12 RPL13A RPL21 RPL27 RPL30 RPL34 RPL6 RPL7A RPL9 RPLP0 RPLP2 RPS10 RPS12 RPS18
RPS29 RPS3A RPS4X RPS6 RPS8 RPSA RRAGB RRH SAG SAGE1 SCARA3 SEC24B SEL1L SELENOT SEMA3F SEPTIN7 SEPTIN8 SERPINH1 SHMT1 SLC12A5 SLC14A2 SLC24A2 SLC25A36 SLC39A1 SLC6A13
SNRNP27 SNRPA1 SPAG7 SSTR1 STX6 SUCLG2 SUZ12 SV2C SYNGR4 SYT13 TAAR3P TACR3 TAPBP TAPBPL TBX4 TCFL5 THRB TLX3 TMCO1 TMEM14A TMEM8B TMPRSS5 TNFSF8 TPI1 TPP2
TRD TREX2 TRPM8 TSPY1 TTC21B TTTY15 UBE2L6 UCN UGCG ULK4 UMPS UPK3A UTP20 VDAC3 WRAP73 WRNIP1 WWOX YIPF1 ZFY ZKSCAN3 ZNF197 ZNF442 ZNF467 ZNF576 ZNF613
